Screen: Increased/decreased drug resistance in MV4-11, SHP099 5.0 µM
Species: Homo sapiens
Database: BioGRID ORCS
Description: Genes with a significant positive MaGeCK score show increased resistance to SHP2 inhibition with SHP099|Genes with a significant negative MaGeCK score show increased sensitivity to SHP2 inhibition with SHP099
Cells: MV4-11 (Acute Myeloid Leukemia Cell Line)
Setup: Drug Exposure, 12 Doublings, SHP099 5.0 µM
Phenotype: response to chemicals
Library: Toronto Knockout version 3 (TKOv3) (CRISPRn, knockout, Cas9)
Format: Pool, positive and negative selection
Genes scored: 18052
Analysis: MaGeCK
Hit criterion: Score.2 (FDR) < 0.05 OR Score.4 (FDR) < 0.05
Study: Wei W (2023), PMID 36820830

Hits (228):
RASA2, INPPL1, PTPRJ, EPC1, MAP4K5, PTEN, BAX, CDKN1B, QRICH1, LZTR1, SEC23B, MSN, RGS19, AMBRA1, SEPHS1, GET1, ING3, ARAP1, TFAP4, SPRED2, KRAS, CREBBP, ZNF296, LCMT1, RPS6KA1,
BIRC6, CTDSPL2, NRAS, SAR1A, KMT2C, JUND, NSD3, ZFP36L2, SOX4, EPC2, ZMYM3, EP300, GET3, ARHGAP30, SHMT2, CTPS1, VDAC2, RASA3, WDR7, RCOR1, BCL11A, RPS6KB1, CBX8, MICU1, ZBTB14,
DNM1L, SNX27, KCTD5, ZNF276, SIK3, ARF4, ACO2, PEDS1, UXS1, PRR12, FASN, ATP6V0C, TM9SF3, IMPDH2, XPO6, MTHFS, ZC3HC1, TRIB1, ARID3A, ATP6V0E1, P4HB, COA6, UBA6, BRD2, RSBN1L,
MED25, SAMM50, TRRAP, FAR1, STEAP3, ZBTB1, ADNP, PPP4R3B, SLC35D1, NAA10, RLF, RBM25, SEC14L1, SLC25A1, COQ6, VDAC3, TGM3, TMEM208, GDI2, FOXJ3, TGIF2, UBQLN4, FASTKD4, TGDS, DHX37,
BICRA, YWHAE, USP32, NAMPT, MTX1, RPL3, CHD7, SCD, DBF4, ILF3, BIRC5, SCAP, GFER, ARF6, ZER1, FBRS, PTPN11, BRIP1, RIOK2, YWHAG, SEC31A, GLTP, MAP4K4, NME6, ILF2,
UNK, GUK1, ARID3B, CDK9, ZFR, USF2, WDR43, MARK2, SF3B4, TMED2, TIAL1, CCDC70, ZNF865, SMARCD1, RPS8, PDAP1, VPS33B, STRAP, NFIL3, BEND3, SIGIRR, OGA, RAB14, H1-4, RPRD1B,
GIGYF2, ARMC8, CCND2, TM9SF2, GPCPD1, PTPN9, MLST8, GARRE1, ZNF384, PEAK3, FOXK2, RUNX3, RBM26, ZBTB43, ZFAND3, USF3, HMGN2, MCTS1, LacZ, ARMC5, RARA, PCGF1, H1-5, SLC43A3, STUB1,
ETFA, UBR2, PREX1, CGGBP1, RPUSD2, ATP11B, ADRB2, BHLHE40, PTPN1, CLCC1, OXSR1, MAPK14, ARIH2, CRAMP1, ADAP1, PTPN2, ARHGEF6, MIDN, OPN3, ATXN7L3, SCRIB, KDM1B, DCAF10, RAPGEF6, WDR11,
GREM2, OTUB1, WSB2, CUL5, IRF2, NBEAL2, SUPT3H, AMMECR1, CNOT6, B4GALT5, ELF4, AP1G1, GNB1, UBE4B, ROCK1, RIC8A, SPIN4, SZT2, RNF111, RXRA, MIDEAS, TSC1, ZNF410, ABHD2, UGCG,
PIP4K2A, RIT1, GNAS
